Organism: Homo sapiens
Source: Enrichr library Drug Perturbations from GEO 2014
Set type: genes differentially expressed after treatment with a drug or compound
Resource: http://www.ncbi.nlm.nih.gov/geo/

Up-regulated or higher (9):
VIM TUBA1B ANXA2 S100A4 RPS2 HLA-DPA1 RPL23A TUBA1C RPL37A

Down-regulated or lower (70):
EIF1, EEF1A1, RPS26, CD24, RPS16, FTL, SF3B1, CFL1, GAPDH, CYAT1, MBNL1, CCN2, HLA-C, HNRNPH1, RPL3, KRAS, KLF6, PTMA, NPTX2, HCG_1749005, SRSF2, HMGB1, S100A8, H3P6, BTG1,
NACA, MKNK2, RPS3A, VPREB1, ZMYND8, RPL7A, MAP1LC3B, PPIA, RPL22, RPS17, RPL15, RGCC, RPS15A, HNRNPA1, B2M, HNRNPA1P10, HLA-A, SFPQ, NKTR, H2AC19, TXNIP, PTPRC, RPL18AP3, FOS, HBG2,
TCL1A, LOC728026, IGHM, KLF4, H3-3B, HMGN1, PCDH9, YWHAE, NFKBIA, ACTG1, RPL38, CIRBP, NR3C1, UBC, IFITM3, YBX3, GNAS, SET, ACTB, RPL18

Gene set: prednisolone homo sapiens gpl96 gse19143 chdir
Study: GSE19143
